Organism: Homo sapiens
Source: CM4AI KOLF21J CRISPRi Gene Perturbation Atlas, Harmonizome

Up-regulated genes (262):
ADAM20, ADAM29, ADGRA1, AGAP5, APOH, AQP7, ARL14EPL, ARR3, ASAH2, ATF4, BAHCC1, BBS5, BHLHE23, BIN2, BLNK, BNC1, BSCL2, BTNL8, C11orf91, C20orf204, C2CD4D, C8orf74, C8orf90, CABCOCO1, CAMK2B,
CCDC152, CCDC17, CCDC9B, CCIN, CCNO, CD101, CD248, CDS1, CEACAM6, CFAP299, CHADL, CHIT1, CHRD, CHRM3, CHRND, CHRNG, CLDN34, CMTM5, CNPY2, CNTN6, COL28A1, CPO, CS, CSAG1, CXCL3,
CXCR4, CYP27B1, CYP2J2, CYP3A4, DAGLA, DDC, DES, DGAT2L6, DHRS2, DLX3, DNAH2, DRC7, EIF3J, EPGN, EPN3, EPOP, ERAS, ERI1, ESM1, EXTL1, F2RL2, FAM131C, FAM25A, FCER2, FIBP,
FKBP2, FMO2, FNDC9, FRG2C, FSHR, GAD2, GARRE1, GAS6, GCN1, GDPD2, GJA9, GJC3, GLRA3, GLUD2, GOLGA8R, GOLGA8T, GPHN, GPR149, GRIN2B, GTF2F2, GTPBP1, H1-8, H3C13, HACD2, HAMP,
HDHD3, HHLA2, HK3, HKDC1, HNF4A, HSPB9, IDI2, IFIT1B, IL11, IL2RB, IL33, INSM1, IP6K3, IRF8, IRS1, ISM2, ITGB7, ITIH2, JAML, JUNB, KCNC2, KCNK15, KCNK3, KIF20A, KIF5A,
KLHL10, KRT14, KRT8, LAMB3, LGALS7B, LGALS9, LIPH, LMX1A, LRRC38, LRRC74B, LY6G6D, LYSMD2, MCHR2, MED9, MESP2, MKRN3, MPIG6B, MROH5, MROH6, MSANTD2, MSX1, MT1M, MTX1, MUC17, MYO16,
NAALADL1, NPIPB15, NPR2, NRROS, NT5C3A, NUTM2F, ODF1, OPCML, OR10AG1, OR52E6, OTP, OVCH1, PAPOLB, PAPSS2, PARP1, PCDHB6, PCDHGB3, PDCD1LG2, PDGFRB, PEAR1, PIK3C2G, PLCZ1, PNLIPRP2, POSTN, POTEF,
PPA1, PPIAL4H, PPP1R27, PPP2CB, PRAG1, PRR16, PRR18, PSMA8, PTAR1, PTGFR, RASA4, RBM24, RGS11, RGS22, RGS9BP, RSPO1, SAA2, SARS2, SBSN, SCRG1, SDR9C7, SEC16A, SFTPA1, SGSM2, SH2D3C,
SHD, SIAH3, SIM2, SIX1, SLC25A43, SLC26A4, SLC38A8, SLC46A3, SMCO3, SNN, SOSTDC1, SOX9, SPATA2, SPG7, SPINK6, STAP1, SUB1, SULF2, SULT2B1, SYNM, SYT15, TAF1A, TAP2, TAS2R19, TBC1D1,
TBR1, TBX6, TBXA2R, TCEAL2, TEX53, TGM4, TIMP1, TLR7, TMEM160, TMEM86B, TMIGD3, TMPRSS6, TNFRSF13B, TOMM20, TSHR, TTLL8, TVP23C, UBE2J1, UBQLNL, VAX2, WDFY4, WFDC1, WFDC9, WNT3, WNT7A,
ZBTB40, ZNF107, ZNF180, ZNF221, ZNF227, ZNF324B, ZNF419, ZNF560, ZNF780B, ZNF790, ZNF835, ZSCAN31

Silenced gene: OCLN
